Organism: Homo sapiens
Source: Enrichr library LINCS L1000 Chem Pert
Set type: genes differentially expressed after treatment with a drug or compound
Resource: https://clue.io/

Up-regulated or higher (32):
GPRASP3, PMM2, ADH5, HAVCR1, CDK2, PTK2B, EHD3, DIPK2B, KAT7, C9, ARID5B, DMD, IQGAP1, DCAF6, LSM14A, FN1, AKT1, PHGDH, CD80, CALM1, CREM, GABRA4, CASKIN2, DTNB, PTPN12,
ADD3, DNAJC9, DTNA, PRY, ADRA1A, LHX1, KHDRBS3

Down-regulated or lower (46):
- ABCC6 (ATP binding cassette subfamily C member 6)
- ABI2 (abl interactor 2)
- ARHGAP33 (Rho GTPase activating protein 33)
- ARHGAP35 (Rho GTPase activating protein 35)
- ATF7IP (activating transcription factor 7 interacting protein)
- AURKA (aurora kinase A)
- AURKAIP1 (aurora kinase A interacting protein 1)
- BLOC1S1 (biogenesis of lysosomal organelles complex 1 subunit 1)
- CD163 (CD163 molecule)
- CD24 (CD24 molecule)
- CDC45 (cell division cycle 45)
- CDK10 (cyclin dependent kinase 10)
- CDK16 (cyclin dependent kinase 16)
- COCH (cochlin)
- COPS7B (COP9 signalosome subunit 7B)
- COPS8 (COP9 signalosome subunit 8)
- CYP2R1 (cytochrome P450 family 2 subfamily R member 1)
- DCSTAMP (dendrocyte expressed seven transmembrane protein)
- DEPTOR (DEP domain containing MTOR interacting protein)
- EBP (EBP cholestenol delta-isomerase)
- EN1 (engrailed homeobox 1)
- FNDC3A (fibronectin type III domain containing 3A)
- GNG13 (G protein subunit gamma 13)
- HESX1 (HESX homeobox 1)
- IPO9 (importin 9)
- KCNJ5 (potassium inwardly rectifying channel subfamily J member 5)
- KRT31 (keratin 31)
- LHCGR (luteinizing hormone/choriogonadotropin receptor)
- MAPKAPK5 (MAPK activated protein kinase 5)
- METRN (meteorin, glial cell differentiation regulator)
- MIIP (migration and invasion inhibitory protein)
- MZF1 (myeloid zinc finger 1)
- NFE2L2 (NFE2 like bZIP transcription factor 2)
- NR3C1 (nuclear receptor subfamily 3 group C member 1)
- NRXN2 (neurexin 2)
- PIGH (phosphatidylinositol glycan anchor biosynthesis class H)
- PLK1 (polo like kinase 1)
- POLE2 (DNA polymerase epsilon 2, accessory subunit)
- PPP1CA (protein phosphatase 1 catalytic subunit alpha)
- PPP2R5D (protein phosphatase 2 regulatory subunit B'delta)
- PRKCI (protein kinase C iota)
- SKIC8 (SKI8 subunit of superkiller complex)
- TAPBPL (TAP binding protein like)
- TNFRSF11B (TNF receptor superfamily member 11b)
- ZNF132 (zinc finger protein 132)
- ZNF329 (zinc finger protein 329)

Gene set: CPC014 SKB 24H-BRD-A84327315-10.0
